Organism: Homo sapiens
Source: Harmonizome dataset Tahoe Therapeutics Tahoe 100M Perturbation Atlas
Set type: drug perturbation
Association: gene-drug perturbation associations by differential expression of gene following drug perturbation
Measurement: gene expression by RNA-seq

Increased expression (100):
- FN1 (fibronectin 1)
- EEF2 (eukaryotic translation elongation factor 2)
- IGFBP3 (insulin like growth factor binding protein 3)
- RASSF8 (Ras association domain family member 8)
- TRIO (trio Rho guanine nucleotide exchange factor)
- LIMCH1 (LIM and calponin homology domains 1)
- FLNB (filamin B)
- MCL1 (MCL1 apoptosis regulator, BCL2 family member)
- CANX (calnexin)
- GBE1 (1,4-alpha-glucan branching enzyme 1)
- COPA (coat protein complex I subunit alpha)
- GPRC5A (G protein-coupled receptor class C group 5 member A)
- NPAS2 (neuronal PAS domain protein 2)
- ELL2 (elongation factor for RNA polymerase II 2)
- PABPC1 (poly(A) binding protein cytoplasmic 1)
- P4HB (prolyl 4-hydroxylase subunit beta)
- HSP90B1 (heat shock protein 90 beta family member 1)
- HERC4 (HECT and RLD domain containing E3 ubiquitin protein ligase 4)
- ZEB2 (zinc finger E-box binding homeobox 2)
- DYNC1H1 (dynein cytoplasmic 1 heavy chain 1)
- ADAMTS6 (ADAM metallopeptidase with thrombospondin type 1 motif 6)
- CRIM1 (cysteine rich transmembrane BMP regulator 1)
- CD109 (CD109 molecule)
- DNER (delta/notch like EGF repeat containing)
- FLNA (filamin A)
- FNDC3B (fibronectin type III domain containing 3B)
- FNDC3A (fibronectin type III domain containing 3A)
- ABL2 (ABL proto-oncogene 2, non-receptor tyrosine kinase)
- SPAG9 (sperm associated antigen 9)
- DCBLD2 (discoidin, CUB and LCCL domain containing 2)
- EPB41L3 (erythrocyte membrane protein band 4.1 like 3)
- SAMD4A (sterile alpha motif domain containing 4A)
- BIRC6 (baculoviral IAP repeat containing 6)
- ITPRID2 (ITPR interacting domain containing 2)
- EFNA5 (ephrin A5)
- SOD2 (superoxide dismutase 2)
- SRGAP1 (SLIT-ROBO Rho GTPase activating protein 1)
- DDIT4 (DNA damage inducible transcript 4)
- TNIP1 (TNFAIP3 interacting protein 1)
- TNFAIP3 (TNF alpha induced protein 3)
- LOC112694756 (uncharaterized LOC112694756)
- SMOC1 (SPARC related modular calcium binding 1)
- PDIA3 (protein disulfide isomerase family A member 3)
- ERRFI1 (ERBB receptor feedback inhibitor 1)
- OGA (O-GlcNAcase)
- STC1 (stanniocalcin 1)
- EGR1 (early growth response 1)
- BHLHE40 (basic helix-loop-helix family member e40)
- CSNK1A1 (casein kinase 1 alpha 1)
- MGAT5 (alpha-1,6-mannosylglycoprotein 6-beta-N-acetylglucosaminyltransferase)
- CTBP2 (C-terminal binding protein 2)
- NDRG1 (N-myc downstream regulated 1)
- MYOF (myoferlin)
- HNRNPA1 (heterogeneous nuclear ribonucleoprotein A1)
- PJA2 (praja ring finger ubiquitin ligase 2)
- GRB10 (growth factor receptor bound protein 10)
- LAMA1 (laminin subunit alpha 1)
- FAM13A (family with sequence similarity 13 member A)
- KYNU (kynureninase)
- PTEN (phosphatase and tensin homolog)
- AKAP13 (A-kinase anchoring protein 13)
- AGAP1 (ArfGAP with GTPase domain, ankyrin repeat and PH domain 1)
- CTIF (cap binding complex dependent translation initiation factor)
- NCOR2 (nuclear receptor corepressor 2)
- NONO (non-POU domain containing octamer binding)
- RBPJ (recombination signal binding protein for immunoglobulin kappa J region)
- ESYT2 (extended synaptotagmin 2)
- DOCK4 (dedicator of cytokinesis 4)
- PYGL (glycogen phosphorylase L)
- NUP58 (nucleoporin 58)
- KMT2C (lysine methyltransferase 2C)
- CCL5 (C-C motif chemokine ligand 5)
- UBAP2L (ubiquitin associated protein 2 like)
- PDIA6 (protein disulfide isomerase family A member 6)
- INHBA (inhibin subunit beta A)
- USP9X (ubiquitin specific peptidase 9 X-linked)
- SERPINE2 (serpin family E member 2)
- PDGFA (platelet derived growth factor subunit A)
- HELZ (helicase with zinc finger)
- EZR (ezrin)
- HDAC4 (histone deacetylase 4)
- SLC2A3 (solute carrier family 2 member 3)
- IL1RAP (interleukin 1 receptor accessory protein)
- GFPT1 (glutamine--fructose-6-phosphate transaminase 1)
- MSN (moesin)
- PHLDA1 (pleckstrin homology like domain family A member 1)
- ANXA1 (annexin A1)
- PM20D1 (peptidase M20 domain containing 1)
- ARRDC3 (arrestin domain containing 3)
- TGFBI (transforming growth factor beta induced)
- PGK1 (phosphoglycerate kinase 1)
- RPL3 (ribosomal protein L3)
- SPTBN1 (spectrin beta, non-erythrocytic 1)
- NBAS (NBAS subunit of NRZ tethering complex)
- TBC1D8 (TBC1 domain family member 8)
- CDH11 (cadherin 11)
- CUL4B (cullin 4B)
- PTPRF (protein tyrosine phosphatase receptor type F)
- UBR4 (ubiquitin protein ligase E3 component n-recognin 4)
- PSD3 (pleckstrin and Sec7 domain containing 3)

Decreased expression (100):
PDE4D TPT1 HSP90AA1 RPS6 PTMA RPLP1 RPS24 RPL37A RPS8 TMSB10 RPL31 RPL26 RPL35A TXNRD1 DPP10 FTL CYP1B1 NALF1 RPL12 RPL19 RPS19 RPS12 RPS2 RPLP2 RPL9
RPS23 NPM1 RPS29 VIM RPS27A ASPH RPL38 RPL34 RPL23 RPL36A RPL37 RPS3 RPS16 NAP1L1 RPS13 RPS25 GRAMD1B RPL7A RPS17 RPL36 SMYD3 PRKN RPS21 CTSL SRGN
RPS14 PITPNC1 IFIT3 RPL13A SLC7A11 RPL11 HSP90AB1 RPL27 TFPI2 HNRNPA2B1 RPL5 RPL35 PTGR1 COL5A2 CADM2 RPL32 RPS27 CALM2 SLC39A8 PRDX1 SPOCK1 RPL28 PLCB1 CENPF RPS5
EIF5B RPL17-C18orf32 NUCKS1 RPL4 ADARB2 RPS20 RPL7 RGS2 RPS15 RPS11 ACTG1 CALM1 HSPD1 VCL PDE3A ATRX MT2A ANTXR1 ASPM IMMP2L TNPO1 LSAMP EIF3A HLA-B PTPRM

Gene list: Cyclosporin A_NCI-H460
Cyclosporin A perturbation in NCI-H460 cell line (Tahoe Therapeutics)
